HNF1A OE LNCAP HUMAN GSE85556 RNASEQ UP
Homo sapiens, ChEA3 benchmark signatures

Content: genes that go up after a single transcription factor is knocked out, knocked down or overexpressed (GEO study)

Genes (46):
ADD3, ADGRG6, ASPH, ATP1B1, ATP2B1, ATXN7L3B, BCLAF1, CALD1, CD24, CLTC, DDC, EIF4G2, ERBIN, FIGNL1, FN1, GRB10, GSTA1, GSTA2, HSP90AA1, HSPA8, IFI44, IGF2R, ITPRID2, KCNJ3, LAMA4,
MAOA, MYCBP2, NAPEPLD, NPC1, OASL, PARM1, PTGFR, RDH10, RPS6KA3, SEMA3C, SLC12A2, ST3GAL1, SYNE2, TFRC, TUBB2A, UGT1A9, UGT2B15, UGT2B17, UGT2B4, ZNG1C, ZNG1E
